LJP009 MCF7 24H-dasatinib-0.37
Homo sapiens, Enrichr library LINCS L1000 Chem Pert

Set type: genes differentially expressed after treatment with a drug or compound
Resource: https://clue.io/

Up-regulated or higher (55):
ACBD3 ACKR1 ADH1B AGR2 ALCAM ANXA5 APOD AQP1 BCL2 CCL18 CEACAM6 CLU CYBA CYP1B1 DDX3Y DNAJB2 EIF1AY EPAS1 FBP1 FHL1 GABRP GPX3 ID1 IER3 IFI6
IL17RB ITGB5 JCHAIN KRT19 LAMA3 MAGEA3 MAGEA6 MAOA MXRA5 NFIB NT5E PCDH9 PDCD4 PLCB4 PLPP3 PRKCZ PSAP RAP1GAP RPS4Y1 SDC4 SEMA5A SFRP1 SFRP4 SLC1A1 TFAP2B
TFPI2 TM4SF1 TSKU VCAN VDAC1

Down-regulated or lower (42):
- F2RL1 (F2R like trypsin receptor 1)
- EIF1AX (eukaryotic translation initiation factor 1A X-linked)
- PDLIM1 (PDZ and LIM domain 1)
- MFAP2 (microfibril associated protein 2)
- XIST (X inactive specific transcript)
- NEFH (neurofilament heavy chain)
- HLA-DQA1 (major histocompatibility complex, class II, DQ alpha 1)
- CAP2 (cyclase associated actin cytoskeleton regulatory protein 2)
- NR4A2 (nuclear receptor subfamily 4 group A member 2)
- SKP1 (S-phase kinase associated protein 1)
- RBP1 (retinol binding protein 1)
- IGFBP5 (insulin like growth factor binding protein 5)
- CGRRF1 (cell growth regulator with ring finger domain 1)
- SERPINB2 (serpin family B member 2)
- TNC (tenascin C)
- PTGS1 (prostaglandin-endoperoxide synthase 1)
- VCAM1 (vascular cell adhesion molecule 1)
- HOXC6 (homeobox C6)
- CITED2 (Cbp/p300 interacting transactivator with ED-rich tail 2)
- RPS21 (ribosomal protein S21)
- COL4A5 (collagen type IV alpha 5 chain)
- PLAAT4 (phospholipase A and acyltransferase 4)
- LPAR6 (lysophosphatidic acid receptor 6)
- TPM4 (tropomyosin 4)
- ITGA4 (integrin subunit alpha 4)
- NELL2 (neural EGFL like 2)
- CDKN1C (cyclin dependent kinase inhibitor 1C)
- PLAC8 (placenta associated 8)
- CCL20 (C-C motif chemokine ligand 20)
- GRWD1 (glutamate rich WD repeat containing 1)
- DAPK1 (death associated protein kinase 1)
- HAL (histidine ammonia-lyase)
- HLA-DQB1 (major histocompatibility complex, class II, DQ beta 1)
- GCH1 (GTP cyclohydrolase 1)
- TFAP2A (transcription factor AP-2 alpha)
- ATG3 (autophagy related 3)
- CSRP2 (cysteine and glycine rich protein 2)
- LYPD1 (LY6/PLAUR domain containing 1)
- NAP1L1 (nucleosome assembly protein 1 like 1)
- IFITM1 (interferon induced transmembrane protein 1)
- C6orf62 (chromosome 6 open reading frame 62)
- ZFP36L1 (ZFP36 like 1 zinc finger CCCH-type)
